Organism: Homo sapiens
Source: Enrichr library LINCS L1000 Chem Pert
Set type: genes differentially expressed after treatment with a drug or compound
Resource: https://clue.io/

Up-regulated or higher (24):
- BAHCC1 (BAH domain and coiled-coil containing 1)
- COCH (cochlin)
- EPB41L1 (erythrocyte membrane protein band 4.1 like 1)
- FGA (fibrinogen alpha chain)
- ITGA2B (integrin subunit alpha 2b)
- KCTD14 (potassium channel tetramerization domain containing 14)
- LOX (lysyl oxidase)
- MBNL1 (muscleblind like splicing regulator 1)
- NEU2 (neuraminidase 2)
- OCM2 (oncomodulin 2)
- OTOF (otoferlin)
- PATJ (PATJ crumbs cell polarity complex component)
- PIN1P1 (peptidylprolyl cis/trans isomerase, NIMA-interacting 1 pseudogene 1)
- PLEKHH3 (pleckstrin homology, MyTH4 and FERM domain containing H3)
- PPP6R1 (protein phosphatase 6 regulatory subunit 1)
- SRCAP (Snf2 related CREBBP activator protein)
- STK17A (serine/threonine kinase 17a)
- ZNF839 (zinc finger protein 839)
- ZPBP (zona pellucida binding protein)
- ZRSR2 (zinc finger CCCH-type, RNA binding motif and serine/arginine rich 2)
- ZSCAN12 (zinc finger and SCAN domain containing 12)
- ZSCAN16 (zinc finger and SCAN domain containing 16)
- ZYX (zyxin)
- ZZEF1 (zinc finger ZZ-type and EF-hand domain containing 1)

Down-regulated or lower (19):
AP3S2, APOC1, CASP2, CDK19, CHST3, COG7, COL8A1, DHRS2, DUSP4, GBP2, HADH, HHEX, NOP14-AS1, PSMC6, PTK2B, RAI14, TIMM9, TNFRSF21, TSPAN6

Set: CPC008 PC3 24H-BRD-K92742972-10.0
